# LJP006 MCF7 3H-sirolimus-10

Organism: Homo sapiens
Source: Enrichr library LINCS L1000 Chem Pert
Set type: genes differentially expressed after treatment with a drug or compound
Resource: https://clue.io/

Up-regulated or higher (39):
TSPYL5 TGFBI GALNT3 MT1F GADD45B HSPA2 MARCO MT1M CA1 CHI3L1 EMX2 GSN MFAP2 CLU AK1 H2BC8 IGF2BP3 RNMT DACH1 WFDC2 CHEK2 MMP12 ACKR3 INHBA CYBA
COL3A1 FCGBP PACSIN3 BHLHE41 CSGALNACT1 PDE10A IL1R2 CRABP1 RGS1 UCP2 MT1E ANOS1 SPP1 HMOX1

Down-regulated or lower (29):
- BEX1 (brain expressed X-linked 1)
- ARMCX1 (armadillo repeat containing X-linked 1)
- SSX2IP (SSX family member 2 interacting protein)
- ANXA1 (annexin A1)
- DKK1 (dickkopf Wnt signaling pathway inhibitor 1)
- AKR1C3 (aldo-keto reductase family 1 member C3)
- FGG (fibrinogen gamma chain)
- MXRA7 (matrix remodeling associated 7)
- KRT18 (keratin 18)
- CD58 (CD58 molecule)
- ADRB2 (adrenoceptor beta 2)
- AKR1B10 (aldo-keto reductase family 1 member B10)
- PEG10 (paternally expressed 10)
- HLA-DQB1 (major histocompatibility complex, class II, DQ beta 1)
- SNAP25 (synaptosome associated protein 25)
- TARP (TCR gamma alternate reading frame protein)
- PRKAR2B (protein kinase cAMP-dependent type II regulatory subunit beta)
- MSMB (microseminoprotein beta)
- KRT14 (keratin 14)
- FLRT3 (fibronectin leucine rich transmembrane protein 3)
- GNAI1 (G protein subunit alpha i1)
- LHFPL6 (LHFPL tetraspan subfamily member 6)
- MBNL2 (muscleblind like splicing regulator 2)
- TUBB2A (tubulin beta 2A class IIa)
- S100A7 (S100 calcium binding protein A7)
- XIST (X inactive specific transcript)
- SFN (stratifin)
- LGALS3BP (galectin 3 binding protein)
- TAP1 (transporter 1, ATP binding cassette subfamily B member)
